# IL1RL2

Organism: Homo sapiens
Source: Harmonizome dataset LINCS L1000 CMAP CRISPR Knockout Consensus Signatures
Set type: gene perturbation
Association: gene-gene associations by differential expression of gene A following perturbation of gene B
Measurement: gene expression by L1000 assay

interleukin 1 receptor-like 2. The protein encoded by this gene is a member of the interleukin 1 receptor family. An experiment with transient gene expression demonstrated that this receptor was incapable of binding to interleukin 1 alpha and interleukin 1 beta with high affinity. This gene and four other interleukin 1 receptor family genes, including interleukin 1 receptor, type I (IL1R1), interleukin 1 receptor, type II (IL1R2), interleukin 1 receptor-like 1 (IL1RL1), and interleukin 18 receptor 1 (IL18R1), form a cytokine receptor gene cluster in a region mapped to chromosome 2q12. [provided by RefSeq, Jul 2008] (NCBI Entrez Gene Database, 8808)

Increased expression (250):
RPS4Y1, EIF1AY, KDM5D, HOPX, TACSTD2, S100A8, LTF, NFATC3, KRT19, DDX3Y, RARRES1, CASP10, FABP7, CSTA, TFPI, MT1M, CYP1B1, CCN2, BCHE, USP9Y, DEFA4, ATG5, FZD6, CD9, CCL5,
AK4, ANXA1, STEAP1, AQP3, KRT5, CDH3, CMAHP, MSMB, KRT15, PERP, GABRP, GSAP, H1-2, AOX1, TMEM176B, C3, IGF1, PLAAT4, CDH1, CXCL8, APOD, ORC5, AKR1C3, PTP4A1, NAMPT,
SLPI, SLCO1B3, CXCL9, VSNL1, TSPAN1, RGS10, ALCAM, PEX11A, C7, WDR7, CDK14, DUS4L, S100A9, BET1, PID1, CEP15, CEACAM8, SLC39A8, SCGB1A1, DYRK4, CCL20, NPC2, CLIC5, TMEM176A, MT1F,
GSTO1, FXYD3, SMPDL3A, ADH1B, GZMA, CSRP3, PLA2G2A, SCRG1, SNCA, EFNA1, ZNF277, CLDN8, RPRD1A, HBB, POLE2, PLPPR1, DSP, TSC22D1, TDO2, RPA3, MLF1, C1S, PMP2, RND3, GALNT3,
CD38, KRT7, IRF6, GADD45A, MYBPC1, LYRM4, CP, BCAP29, SUMO1, KYNU, IFI27, CDC42EP3, TSPAN7, CIAO3, FAM169A, IFNG, SMURF2, POSTN, TNFSF10, S100A2, CAST, TARP, DNAJC12, GFAP, CRIPT,
TSPAN13, LGALS3, ZNHIT1, TMEM38B, IFT57, RRAGA, HOXD11, CXCL13, LACTB2, AQP4, C1orf54, HPGDS, EAF2, CYP4F3, TTTY15, EHF, RUNDC3B, SDHAF3, SLC25A46, ACYP2, EPCAM, ATF3, THBS1, SPARCL1, SLC38A1,
CD59, PITX3, XCL1, CFH, IFIT5, ATP8B4, GZMK, SAT1, TCEAL1, COPS7A, ENPP4, LINC00623, BAALC, SAR1B, IL15, DNAJB9, ANXA2, H2AC6, SGCB, MREG, TBC1D31, POLB, GTF2B, APMAP, MANEA,
BAD, ITGAE, CXCL10, ANOS1, MYOF, CLDN7, CYB5R4, NDUFB5, S100P, CCK, SCNN1A, HIPK3, MINPP1, MRPL13, GAPDH, GLUL, ALDH1A1, TPD52L1, BTG3, PRKACB, F2RL1, PRKY, SLC15A2, COMMD9, AGA,
RPA2, PRDX4, TASP1, VSIG4, GOLT1B, KIFAP3, MYOM2, CHRDL1, IL33, TGIF1, RAMP1, CDO1, ESRP1, ALG5, MYL12B, ARPC5, MUC4, TLK2, CYP4A11, MAP1LC3B, CTBS, GLIPR1, GTF3A, FGGY, SLC17A7,
TIMM9, NT5E, CH25H, CFI, AKAP12, ADPRM, SATB2, VAMP8, PMAIP1, HNMT, TMEM100, MRS2, NPY1R, FAIM, H2BC5, CCNA1, C1R, ZNF23, SKP1, SELENOW, DPY19L4, SFRP4, CRBN, GNA13, CCND2

Decreased expression (250):
XIC, SMC1A, SSBP2, NID1, NTS, CEACAM5, AKAP8, SRC, EIF2S3, ACADVL, GUSBP3, SIRT3, PRDX2, MMP1, ZNF160, ATP8B1, LOXL2, MMP3, UBA1, KDM6A, GOLGA8A, PMP22, STXBP2, NPIPA1, CGA,
COL6A1, TCTA, OXA1L, NAV2, RET, PKD1P1, REG1A, CBX1, RASA4, COL9A3, FBXW12, PUDP, PLAAT3, KPNB1, PDZK1IP1, SST, TLE4, DDX3X, MMD, GREM1, BST2, PLCXD1, BEX1, MPRIP, TXLNA,
RGS5, PNISR, CPB1, LSM5, CDC25B, MBD1, ZRSR2, HNRNPA2B1, PRR11, ARHGEF40, SCAF11, CASP2, MGRN1, FZD2, TCF7, MKNK2, HNRNPA3, SIDT2, INSM1, FSTL1, TBC1D8, RRS1, ZNF721, MINK1, GAB2,
REG3A, PRPF8, ACTN4, TBL1X, DDX11, IGHMBP2, PKD1, ARAP3, ATP5F1D, KDM5C, HIP1, ARHGEF12, HAUS2, RTN2, USP9X, PNN, SPRR2B, PLXND1, FTO, NACC2, HERC1, DICER1, SPRR3, PGGHG, AGT,
CARD10, DACH1, MID1IP1, MSN, DGAT1, TENT5A, ECHDC2, MLEC, ADM, EPHX3, LUC7L3, SRPRA, KLK12, SFRP1, HOOK2, AP3D1, FRY, NFKB2, ARHGEF4, GSTP1, HNRNPH3, PTK2, ZZEF1, AKAP17A, STUB1,
LRP8, REPIN1, USP48, SLC7A5, CHST1, TGFBI, PILRB, ZNF692, GFOD3P, TNC, MEIS2, WDR6, ZNF611, GPI, EHMT2, MGLL, FGFR1, NPEPL1, PXDN, EEF1A2, SCGN, HIC2, FAM13A, DNAJA3, TIMELESS,
LEF1, GABRE, ID4, NUMA1, TMEM63A, SRRT, CD200, OAS3, VAMP1, NR2F6, AUTS2, ATP2A2, TSC2, XPO6, CPE, AMPD2, INPP5A, FAM193B, SORL1, CDK5RAP3, HNRNPM, COCH, DVL3, AKR7A2, MID1,
BAZ2A, PDGFD, APH1A, CHGB, P4HB, TPM2, R3HDM4, PDXDC1, SPINK1, DNM1, ZNF91, BSG, SCG5, CUX1, AFF1, PLSCR3, DOCK9, ATP13A1, ESYT1, TSPYL2, LONP2, SRRM2, TUBA4A, KLHL21, ESPL1,
ACD, CADM1, ANKRD11, RBM26, C2CD5, MAEA, USP7, LYST, KCTD5, EPHB2, MYO10, SKIC2, HNRNPR, DEFB4A, PRPF3, VCL, EIF1AX, NCOR2, IGSF3, MN1, LCP1, ARHGAP17, U2AF2, AXL, CPSF1,
GNG11, DOCK10, NKTR, KLC1, COL1A2, PKD2, UCKL1, SMARCA1, HEPH, HNRNPH1, TIMM13, XAF1, SH2B2, STT3A, POLR1B, GLS, DAG1, CRTC3, SON, IMPA2, LMNB1, CTPS1, FAM50A, GPC3, IL17RA

Link: https://ncbi.nlm.nih.gov/gene/8808
